CPC017 HT29 6H-gr 127935 hydrochloride-10.0
Homo sapiens, Enrichr library LINCS L1000 Chem Pert

Set type: genes differentially expressed after treatment with a drug or compound
Resource: https://clue.io/

Up-regulated or higher (18):
- ADA (adenosine deaminase)
- ADH5 (alcohol dehydrogenase 5 (class III), chi polypeptide)
- BATF (basic leucine zipper ATF-like transcription factor)
- BBIP1 (BBSome interacting protein 1)
- BET1 (Bet1 golgi vesicular membrane trafficking protein)
- C2orf68 (chromosome 2 open reading frame 68)
- CIAPIN1 (cytokine induced apoptosis inhibitor 1)
- DNAH6 (dynein axonemal heavy chain 6)
- DSG2 (desmoglein 2)
- EDA (ectodysplasin A)
- KANSL1L (KAT8 regulatory NSL complex subunit 1 like)
- NOTCH1 (notch receptor 1)
- NR1I2 (nuclear receptor subfamily 1 group I member 2)
- SMC1A (structural maintenance of chromosomes 1A)
- SNCA (synuclein alpha)
- SORBS3 (sorbin and SH3 domain containing 3)
- SPAG7 (sperm associated antigen 7)
- XK (X-linked Kx blood group antigen, Kell and VPS13A binding protein)

Down-regulated or lower (31):
- AMDHD2 (amidohydrolase domain containing 2)
- ANKRA2 (ankyrin repeat family A member 2)
- APOE (apolipoprotein E)
- ATP6V0A2 (ATPase H+ transporting V0 subunit a2)
- BABAM2 (BRISC and BRCA1 A complex member 2)
- CCL5 (C-C motif chemokine ligand 5)
- COPS7B (COP9 signalosome subunit 7B)
- COPS8 (COP9 signalosome subunit 8)
- DDX31 (DEAD-box helicase 31)
- DSN1 (DSN1 component of MIS12 kinetochore complex)
- ENOPH1 (enolase-phosphatase 1)
- FAM120A (family with sequence similarity 120 member A)
- FUT6 (fucosyltransferase 6)
- HMBS (hydroxymethylbilane synthase)
- HRH3 (histamine receptor H3)
- HSPG2 (heparan sulfate proteoglycan 2)
- IPO7 (importin 7)
- ITCH (itchy E3 ubiquitin protein ligase)
- MAP4K5 (mitogen-activated protein kinase kinase kinase kinase 5)
- MIIP (migration and invasion inhibitory protein)
- MRPL15 (mitochondrial ribosomal protein L15)
- NCK2 (NCK adaptor protein 2)
- NOS3 (nitric oxide synthase 3)
- NR3C1 (nuclear receptor subfamily 3 group C member 1)
- OR1D2 (olfactory receptor family 1 subfamily D member 2)
- PLCB3 (phospholipase C beta 3)
- PPP2R5D (protein phosphatase 2 regulatory subunit B'delta)
- TMCC1 (transmembrane and coiled-coil domain family 1)
- TNFAIP8 (TNF alpha induced protein 8)
- ZSCAN5A (zinc finger and SCAN domain containing 5A)
- ZSWIM1 (zinc finger SWIM-type containing 1)
